Organism: Rattus norvegicus
Source: Enrichr library DrugMatrix
Set type: genes differentially expressed in rat or human cells and tissues after a compound
Resource: https://ntp.niehs.nih.gov/drugmatrix/

Up-regulated or higher (276):
Acat1, Ptpn11, Orm1, Gabarap, Selenop, Vnn1, Psat1, Slc7a12, Dnajc3, Sec11a, Mgat3, Pck1, Itih4, Slc6a13, Rab17, Spcs3, Prxl2b, Slc38a3, Msmo1, Alb, Tmem150a, Cxxc5, Skap2, C1qb, Canx,
Eef1b2, Gne, Clic2, Atp6ap2, Acaa2, Sod2, Asns, F10, Sdc2, Sypl1, Tln2, S100a9, Lrp1, Tacr1, Scarb1, HSD3B, Apoa1, Arhgap8, Pon2, Depp1, Pigr, Hadhb, Prkd3, Sc5d, Nudt7,
Serpina3n, Erlin1, C4bpa, Bsg, Asgr1, Tgoln2, Auh, Cpt1a, Copz1, Plpp2, Glod5, Tsen34, Serpind1, Stt3b, Esd, Tram1, Ccdc47, C4bpb, Ppcs, Stard10, RT1-Da, SULT1C1, Hp, Gk, Popdc2,
Cisd1, Gdf15, Ninj1, Tmed7, Fndc3b, Retsat, Selenof, Serpina11, Sdcbp, Adipor2, Rnd2, Eif4ebp1, Sec11c, Rbp1, Eci3, Syvn1, Pcolce, Pdk4, Irak1, Ehhadh, Lbp, Osgin1, Hibadh, Creld2, Slc4a4, Plekhb1,
Cltc, Acsl1, LOC120102456, Vtn, Ndufa3, Slc16a1, Ece1, C3, C13h1orf115, Enc1, Fetub, Lamp1, Fabp7, Pdia3, Fkbp11, Serp1, Apcs, Snx3, Ssr3, Yars1, Galnt2, Gda, Eif2s2, Adtrp, Tm4sf4,
Plbd2, Ccdc167, Slc27a2, Hsd17b6, Tmem248, Ephx2, Cd63, Srsf5, Vegfa, Cpn1, C9, Itih3, Slc19a2, Tmem97, Rab5if, Adamtsl4, Tnfrsf1a, Cnpy3, Prkar2a, Clu, Plaa, Adh1c, C1s, P4hb, Sorbs1,
C17h6orf62-ps1, Cdv3l1, UGT1A6, Cfl1, C1h19orf12, Uso1, Upb1, Cxcl12, Herpud1, Srd5a1, Nipsnap3a, Fdft1, Npc2, Tm9sf2, Lcn2, Havcr1, Sult1e1, Kdelr2, Cd74, Crot, Fam237a, Smim14, Slc22a7, Fgb, Nupr1,
Serping1, Copa, Pacc1, Manf, Fth1, Tmem176a, Optn, F5, Nrbp2, Pcbp1, Cp, A2m, Aldh3a2, Ssr2, Slc38a4, Gc, Cdh1, Chmp5, Adora3, RGD1561181, Carhsp1, Hspa8, Os9, Serpina7, Pgrmc2,
Rps8, Ddx6, Abhd2, Nlrp6, Nqo1, Snx5, Sec63, Plpp3, Plac8, Lrpprc, Hmgcs1, Decr1, Sec22b, Zc3h15-ps3, Tprg1l, Zfand6, Gars1, C1qc, Cd302, Hectd1, Abhd14b, Dpagt1, Mdh2, Col18a1, Akr1d1,
Cyp2a2, Adh4, Gadd45a, Oaf, Fbp1, Lamp2, Cxcl1, Cfi, Polg, Rcl1, Magt1, Tmem183a, Jak3, Plpp5, Emc3, HIAT1, Ebp, Tmed10, Lcat, Tmed2, Hspa5, Lgals8, Pdia4, Cars1, C2,
Wbp1l, Amacr, Pnpla2, Marchf6, Stat3, Hnrnpm, Cpb2, Il6st, Ssr1, Hsbp1, Chpt1, Tmed9, Serpina10, Acox1, Cpne8, Hadh, Isyna1, Rpl10, Ccl6, Ei24, Slc3a2, Stard7, Rnf10, Dram2, Nme2

Down-regulated or lower (324):
Aadac, Abat, Abcb11, Abcb6, Abcc2, Abcc6, Acadm, Acly, Acox2, Acsl4, Acta2, Acy1, Adi1, Ahcy, Akr1a1, Akr1c14, Akr7a3, Alas2, Alcam, Amfr, Ang, Aox1, Apoa2, Apoa5, Apoe,
Arap1, Arhgef19, Asgr2, Tat, Atosa, Atp5f1c, Atp5mc1, Atp5mc2, Atp5pb, Atp5po, Avpr1a, Azgp1, Babam2, Bkgd, Bola1, Bpnt1, Bri3, Btf3, C18h18orf32, C1h11orf58, Ca3, Ca5a, Calm2, Camk1, Cavin3,
Cbs, Cd14, Cd1d1, Cd8b, Cdc50a, Cdkn1a, Cdo1, Cebpa, Cela1, Ces1c, CES5, Churc1, Cib1, Cideb, Clpx, Cmbl, Comt, Copb2, Cops9, Cox5a, Cox7b, Creg1, Crem, Csad, Cth,
Ctsh, Cyb5a, Cycs, Cyp17a1, Cyp2c11, Cyp2c22, Cyp2c6, Cyp2e1, Cyp2f4, Cyp3a18, Cyp3a23-3a1, Cyp4f6, Cyp7a1, Dars1, Dctpp1, Dcxr, Ddc, Ddhd1, Dgat2, Dhrs1, Dhtkd1, Dnajc15, Uox, Dpp4, Dpys,
Dus1l, Eif2s1, Eif4a1, Enpp3, Ephx1, Ethe1, Fabp1, Fads1, Fads2, Fahd2a, Fasn, Fmo1, Fmo3, Ftcd, G6pc1, Gamt, Gbe1, Gck, Gckr, Gclm, Gjd2, Gnmt, Golga7, Grhpr, Gsap,
Gsta2, Gstm1, Gsta3, Gstt3, H1f0, Haao, Hao2, Helz2, Hmgcr, Hoga1, Hpn, Hsd17b10, Hsd17b2, Hsd3b7, Hspb8, Hspe1, Ibsp, Id3, Ier2, Insig2, Insyn1, Isca2, Ivd, Kcna2, Khk, Klf9,
Pnp, Kynu, Lage3, Lamtor1, Ldha, Lhpp, Lipc, LOC100125365, LOC120101643, LOC302085, LOC685548, Macrod1, Map2k5, Me1, Mgmt, Mgst1, Mif, Mpc1, Mpdu1, Mrpl15, Mrpl16, Mrpl28, Mrps16, Mrps24, Mrps25,
Mrps35, Msrb1, Mtarc1, Mtarc2, Nap1l4, Naxe, Ndufa5, Ndufb10, Ndufb8, Ndufs7, Ndufv2, Nedd8, Nfe2l2, Nit1, Nlgn2, Nme3, Nop9, Npm1, Nr0b2, Nr1h3, Nr1h4, Nrep, Nsdhl, Oas1k, Ola1,
Ostf1, Otc, Pah, Pbld1, Pdcd6ip, Pecr, Pemt, Pfdn1, Pfkfb1, Pgam1, Pgap6, Pgk1, Pgls, Pgrmc1, Pkdcc, Pklr, Plk2, Pmvk, Pon1, Ppa1, Ppif, Ppp1r3c, Prdx1, Prdx2, Prodh1,
Prodh2, Prph, Psma1, Psma4, Psma5, Psmb3, Psmb4, Psmb7, Psmc1, Psmc2, Psmc4, Psmd2, Psme1, Psmg1, Ptgis, Ptgr1, Pxmp2, Rab38, Rarres2, Rbis, RGD1309362, RGD1563521, RGD1564906, RGD1565157, Rnase4,
Rnh1, Rpl10a, Rpl12, Rpl29, Rpl6, Rps11, Rps15, Rps17, Rps20, Rps3a, Rps6, S100a16, Sae1, Samm50, Sccpdh, Sdhb, Sds, Selenbp1, Sephs2, Serf2, Serpina3c, Serpina3m, Sert1, Shfl, Shmt2,
Slc10a1, Slc22a1, Slc25a25, Slc25a3, Slc25a30, Slc2a2, Slc37a4, Slc39a4, Smad5, Snrnp25, Sod1, Sparc, Stac3, Stmn1, Sult1a1, Sult2a1, Taldo1, Tbca, Tcp1, Thnsl2, Timm13, Timm8a1, Tmem126a, Tmem14c, Tmem223,
Tor1a, Trap1, Tsc22d1, Tsku, Tst, Ttc1, Tubb4b, Txn1, Ube2b, Ubl4a, Ugdh, Ugp2, Ugt2b15, Uqcc2, Uqcrh, Urod, Use1, Usp18, Vkorc1, Vps25, Wbp2, Wfdc2, Zfp36l1

Gene set: Ibuprofen-275 mg/kg in Corn Oil-Rat-Liver-1d
